Organism: Mus musculus
Source: Enrichr library SysMyo Muscle Gene Sets
Set type: genes differentially expressed in disease samples or models against controls
Resource: http://sys-myo.rhcloud.com/

Down-regulated or lower (118):
Carhsp1 Niban2 Sox18 Dedd2 Mrps22 Zbtb43 Rps4l Itih5 Pilrb1 Fam110d Syde1 Fcrl2 Baz1a Cadm4 Mad2l1bp Procr Met 5730460C07Rik Thyn1 Bdh1 Gm17122 Rom1 Basp1 Ikbke Gm11451
Htra1 Plxna2 Nab2 Otud3 Fez1 Sparc Loxl3 Gm17546 Slc7a5 Mfap4 2310061I04Rik Dcakd Gdf15 Lamtor1 Glrx5 Orai2 Ppargc1a Zfp605 Arg1 Yars2 Tbx3 Tinagl1 Ccl3 Ccm2 Bcl6b
Gas2l2 Rgs19 Slc37a2 Sema4a Sox7 Mrpl46 Sco1 Cmtm8 9430038I01Rik Cd14 Ethe1 Lypd8l Slc39a6 Ada Shroom4 Fndc5 Ugp2 Hsph1 Tlcd3b Mbd1 Rbm15 Spns2 Ptpn11 Akap12 Ppp6r1
Tfrc Ndor1 Mrpl3 Igfbp7 Adamts2 Clec10a Metrn Fes Smoc2 Ralb Aqp1 Txnl4a Zyx Ear2 Nras Plekhg2 Srgn Sesn3 Pgap2 Plin2 Msl1 Slfn4 Naa38 Ropn1 Cd300lb
Fam43a Ptx3 Cmc2 Myoz1 Pdcd6 Gdap2 Zbtb16 Rab5if Sclt1 Tgfbi Pstpip1 Slc7a6 Plekhg3 Susd1 Thoc5 Gngt2 Hexd Col6a2

Gene list: MGS980 Murine age9wk heart angiotensin 2 treated 1day v WT GSE59437
Study: GSE59437
